GSE110268_0_v_3_foxd1_mouse
Mus musculus (genes given as human orthologs), Harmonizome dataset RummaGEO Gene Perturbation Signatures

hmsc wt msc /variation human mscs vs foxd1 msc /variation knockdown human mscs (RummaGEO, )

Study: GSE110268
Link: https://rummageo.com/term-search?q=GSE110268
Set type: gene perturbation
Association: gene-gene perturbation associations by differential expression of genes across RNA-seq samples from NCBI GEO
Measurement: gene expression by RNA-seq

Increased expression (602):
CTHRC1, TRPS1, LANCL1, ADSS1, RHOBTB3, MICAL1, CXCL14, ABI3BP, ATP5MC1, RCN3, TSPAN31, NID1, ATP2A2, TCTA, PKM, PTGER3, SMPD3, PIGQ, PDK4, ATP8B2, PIK3R6, UAP1, PTPRB, YPEL3, PROX1,
SCPEP1, LSP1, NPR2, ART3, EDIL3, CASQ1, MMP2, PDLIM4, TMEM39A, MYH9, C5AR1, MYL2, SERPINE1, CLMP, FKBP10, FAP, PLXDC2, ADGRL2, SDC2, EDNRA, AEBP1, COL5A1, GRB10, CTSL, NTN1,
SEMA3C, CSGALNACT1, BFAR, NOX4, RAB7A, FGFR1, LIMCH1, PRRX1, IL1B, FN1, CTSK, SPARC, RAP1GAP2, CYP21A2, MFAP4, HOXD9, LYVE1, ADAMTS6, PPIC, TMEM140, CSF1R, DCAF11, LRRC14B, TRARG1, FCGRT,
HMCN1, SUN2, ATP5F1A, CYP2F1, FAM114A1, SLC7A2, PTMS, ITGB4, LAMA4, HOMER2, NUP58, CLEC3A, MMP9, CRYAB, CRELD2, IDH2, PPIB, POLDIP3, SOX13, F13A1, DCN, OLFML3, SPARCL1, CAPN6, DUSP1,
TMEM176B, DLG3, RILPL1, COL6A3, VIM, PGD, MAGED1, CPED1, HAPLN1, AHNAK2, CTSA, BRINP3, CD248, APOD, ALDOA, TMEM239, MYOC, HSD3B7, FMOD, RETREG1, CCDC80, SETMAR, IFT46, FNDC1, HTRA1,
SLC4A3, SLC29A1, TEF, CD44, MXRA8, COL14A1, HMGN3, SLC30A4, MEDAG, SPACA6, CALR, ITGBL1, FXYD1, HDLBP, MYADM, ACAN, VASN, LOX, IGFBP7, NAPB, HTRA3, PTH1R, COLEC12, SLC22A2, TM4SF1,
ZFHX4, SPTBN1, LAMA2, FKBP7, DPAGT1, SNTB2, EGFR, S100B, ECM1, GLDC, MARCKS, PLTP, CCNL2, ANKDD1B, PRG3, PAMR1, SNAI2, HOXA10, COL12A1, DPT, SCARA3, FXYD5, MYH7, RRBP1, CHAD,
MYCBP2, ZFP36L1, PSAP, KIAA1549, KLHL21, TNFAIP6, HS3ST5, COL5A3, BRINP1, GPX3, WWTR1, LDB3, MYO1B, SERPINH1, CALCOCO1, MYOM2, ETFDH, OBSL1, CA3, SPON1, SLC1A4, P3H3, TWSG1, ADPGK, MYOM1,
ALPL, CCN5, VSIG4, BCAR1, BHLHE40, THBS3, COL1A2, GAS6, ASB2, KCNJ15, SEMA4C, ANTXR1, TCAP, SSC5D, MATCAP2, COLGALT2, ARRDC2, CCN4, DAG1, HADHB, ECRG4, LHFPL2, DHRS7, FBLN7, THY1,
CKAP4, FZD8, PDIA5, TNMD, RAB11FIP5, AMOT, ADD3, CREB5, LMOD2, USP51, NDRG4, ANGPTL7, LRIG3, ADAMTS16, AMOTL2, ASPN, PLAT, SESN3, EMCN, BGN, SELPLG, COL4A1, GLG1, C1QTNF3, P3H4,
RBFOX1, TSC22D3, CILP, LBP, NT5E, IL6R, RECK, RBFOX2, EMP1, GTF2I, GLB1L2, MFAP5, MSN, PKD2, S100A16, MAP4, HEXB, SFXN3, ITGB2, APOBR, MGP, PYGL, TIMP1, COL6A1, TPM3,
COL2A1, ENPP1, MOXD1, ASB15, THBS4, NFIB, TNNT1, KREMEN1, MMP19, ANPEP, PLVAP, IL17RC, GXYLT2, MFGE8, NBL1, BMP1, CKB, ATF7, SGK1, TNFRSF11B, COQ8A, COL1A1, SLC38A3, SLC16A4, WSB1,
ITGAM, ARHGAP24, AOC3, ANGPTL4, ANXA2, FSTL1, R3HDML, EPB41L2, GLI1, APOE, IL11RA, LUM, SPP1, PCSK6, KLHL33, FIBIN, CAPG, DAAM2, COL15A1, IGSF10, DPYSL2, OLFML2A, CLEC11A, MMP13, PKD1,
MAGED2, GLUL, FHL1, PLS3, PDE4B, EXOC4, CALCRL, LYSMD2, SERTAD4, TJP1, PTGFRN, SEC31A, GALNT16, WIF1, SYNPO2, COQ10A, ABHD14B, CCDC3, SH2D3C, FMO1, HHIPL1, TUSC3, S100A4, SLC6A6, TNNC1,
KLF15, ITGA5, SGCB, MEPE, CD68, GSN, COL8A1, LTBP3, CDON, PI16, PMP22, ZC2HC1A, ITGA10, CD9, CTSD, SERPINF1, COL11A2, RIMKLA, HTR5A, SNED1, UGGT2, HSPA5, FBLN2, PRG4, C16orf86,
LTF, RPTOR, TMEM267, ISLR, HADHA, THBS2, C3AR1, TNN, OGN, NRP2, MATN2, DOK3, CD109, LIX1L, ACE, PDPN, LIPE, MYL4, BMPR1B, CLU, SLC9D1, CDH11, MITF, CYGB, EPHX1,
LAMP1, EFS, KY, SLC38A6, ITPRIP, TAGLN, MYBPC1, CSPG4, CD34, CPXM2, OS9, SULF1, LAMB1, SFRP1, CS, ATOSA, BCL6, DNM1, CFH, IGFBP5, MYBPH, TIMP2, ACKR3, TPPP3, RIN2,
COL22A1, PCCB, SVEP1, ZNF579, COL6A2, NIBAN2, GPNMB, ALDH2, CAVIN1, ZNF354C, PROCR, RGS5, LAMP2, SHISA5, PARP8, KLHL31, INPPL1, MYH2, FYCO1, TBX15, COL16A1, ZFTA, ZEB1, CCN2, CKM,
ITM2A, PXDN, COL4A2, SMARCA2, SLC39A14, SCN7A, CX3CR1, FSD1, CCL28, COL10A1, SEC16B, LRRC17, PLPPR3, CEP131, FXYD6, KERA, ANXA5, MAGEH1, ACSL3, NFASC, TNNI1, PLSCR4, CCN1, PTX4, PLOD2,
CCPG1, SDC1, ATP6AP1, CRIP1, NEO1, KIAA1614, ATP2A1, GLT8D2, MAVS, RNASE4, PRELP, LAMC1, CLEC3B, DAB2, ANGPTL2, CCL21, SMOC1, GPR137B, RUNX1, TRPM2, CILP2, MYL3, TMEM119, CYB561, SNX7,
PFKM, CRISPLD2, PYGM, CPE, COL18A1, MASP1, GJA1, AMBN, IFT70B, CD302, APBB1, FES, GPX7, RAD23B, SFRP2, PHLDB1, MELTF, MBNL2, CSF3R, IVNS1ABP, NUPR1, ERLN, CRIP2, RAC2, C1QTNF5,
CTSB, TBC1D4, NPTN, GOT2, CXCR3, SLC20A1, COL5A2, HOXD4, MLF1, IBSP, MAMDC2, IGFBP6, SELENOI, LRP1, EGFL7, CAPN2, APP, MYH1, ARRDC3, MFAP2, ABLIM1, BMPR1A, C1QTNF6, ACO2, MMP14,
SPTAN1, FBXO32, CFB, PDGFRA, COL11A1, ANGPTL1, IVD, COL27A1, MYO1F, TRPV4, LOXL3, KLHL38, ACP5, FOXA2, TXNIP, COL3A1, REPS2, ECM2, NECTIN3, LPAR1, TNC, AZIN2, DOCK7, UGDH, EPS8L1,
OMD, GAS1, MYH4, PCOLCE, STEAP1, KCTD11, TCEAL3, AGGF1, MRC2, TMEM214, SOD3, FKBP5, GABRG1, POSTN, SLC12A4, RSPO2, PMEPA1, MMP12, STEAP2, PRNP, TUBA1A, SERPING1, FZD4, LTBP4, NOCT,
OLR1, COMP

Decreased expression (436):
ABCA7, ABCG4, ACSL5, ACTR3, ADA, AEN, AGO2, AGPAT5, ALAS2, ALMS1, ALOX12, ALOX5AP, ANK1, ANKLE1, ANKRD49, ANP32B, ANP32E, APAF1, AQP1, AQP11, ARL6IP1, ARRB1, ASAP1, ASB1, ASF1B,
ATAD2, ATF3, ATP8A1, AUP1, AURKAIP1, AURKB, AZIN1, BAG4, BAZ1A, BCL2L1, BLOC1S6, BLTP2, BLVRB, BRF2, BSG, BSN, C22orf15, C9orf50, CA2, CASR, CBX5, CCDC18, CCNA2, CCNB1, CCNG1,
CCR1, CCR3, CCT7, CD226, CD24, CD47, CD53, CDC25B, CDC27, CDCA3, CDCA7, CDCA8, CDK1, CDKN2D, CDR2, CDS1, CELSR3, CENPE, CENPF, CEP128, CEP76, CKAP2L, CLEC1B, CLRN3, CNBP,
CNIH1, COA5, CORO2A, CPEB4, CPT1C, CRACD, CREG1, CSRP1, CTBP1, CTSE, CTSG, CYTL1, DDX3X, DEK, DENND4A, DES, DHCR24, DHRS11, DIAPH3, DLGAP5, DNAJC8, DNAJC9, DRAM2, DTNB, DUSP26,
DUT, DYNLL2, E2F2, E2F8, EDNRB, EEF1A1, EEF1G, EI24, EIF3E, EIF3F, EIF4EBP2, EIF5, EIF5A, ELMO3, EPB41, ERGIC2, ERMAP, ERRFI1, ESCO2, ETF1, F10, F2RL2, FAAP100, FADS1, FAM220A,
FECH, FGF5, FIGNL1, FLNC, FN3K, FTH1, FTL, GATA4, GCH1, GCLM, GCSAM, GDA, GLOD5, GMEB1, GNA12, GP1BB, GP6, GPS2, GPSM2, GPX1, GPX4, GRAP2, GRK6, GUCY2F, H3-3A,
HCK, HECTD4, HERC1, HHATL, HIPK2, HJV, HK1, HMBS, HMGN2, HMMR, HMOX1, HNRNPA2B1, HNRNPAB, HP, HS6ST1, HSP90AA1, HSP90AB1, HSPA4, HSPB1, HSPB7, HSPB8, IFRD2, IGFN1, IKZF1, IL21,
IMP3, INSL3, IPO11, IRAG1, ISCA1, ISG15, ISG20, ITGA2B, ITGA4, ITGA6, ITGB3, JARID2, KBTBD7, KIF11, KIF15, KIF1C, KIF20B, KIF22, KIF2A, KIF4A, KLHL30, KMT5A, KPNA1, KPNA3, KRAS,
LARP1, LARP4B, LIMS1, LIPG, LPIN1, LPIN2, LRRC8C, LY6E, LYRM9, MACIR, MAP1S, MAP4K1, MAPRE1, MAT2A, MB, MCM6, MCOLN3, MDN1, ME1, MED12L, MEMO1, METAP2, MFSD2B, MICAL3, MKI67,
MMD, MOB1B, MRPS15, MSS51, MTHFD2, MUC13, MYBL2, MYC, MYL1, NAA15, NAA40, NCAPD3, NCAPG, NCAPG2, NCAPH, NCAPH2, NEIL3, NEXN, NFYB, NKX3-1, NLRC5, NMNAT3, NMRAL1, NMRK2, NOS1,
NUBP1, NUF2, NUP205, NUP210, NUP54, NXPE2, NXT1, ODC1, OLFM4, OPTN, OXCT1, PABPC1, PABPC4, PACS2, PALM2AKAP2, PAQR9, PCNA, PDCD6IP, PDE4D, PDLIM3, PF4, PFKFB4, PHOSPHO1, PHYHIP, PI4K2B,
PICALM, PIDD1, PLA2G4A, PLCL1, PLEK, POLA1, POLQ, POLR2F, POM121C, PPP1CA, PPP1R3C, PPP2R1B, PRC1, PRDX2, PRELID1, PRKAR2B, PRR14L, PSMA1, PSME3, PVALB, QSER1, RAB10, RAB27B, RACK1, RAD51,
RALY, RANBP1, RAP1B, RAPGEF1, RB1, RBBP4, RGCC, RGS10, RGS18, RHAG, RMND5A, RNASEH2B, RNF10, RNF123, RPL14, RPL17, RPL4, RPL6, RPL7, RPL9, RPLP0, RPS11, RPS18, RPS2, RPS20,
RPS27A, RPS5, RPS6, RPS7, RPSA, RRM1, RRM2, RRN3, RRS1, RSAD2, SDE2, SDHAF2, SELENOP, SERBP1, SERINC3, SERPINB10, SIGLEC1, SKP2, SLC15A2, SLC25A25, SLC25A37, SLC25A5, SLC25A51, SLC27A6, SLC35D3,
SLC4A1, SLC60A1, SLC6A9, SLC7A5, SMAP1, SMC1A, SMC2, SMC4, SMG1, SMOX, SNCA, SNX22, SNX3, SORD, SOX6, SPC25, SPEN, SPTA1, SPTB, SRXN1, STAU2, STK11, STK4, SUZ12, TACC3,
TAF6, TAL1, TARS3, TBXAS1, TEKT1, TENT5C, TFRC, TK1, TM7SF3, TMCC2, TMEM123, TMEM134, TMEM40, TMPO, TNIK, TOMM20, TPM2, TPM4, TPX2, TRAK2, TREML2, TRIM10, TRIM56, TRIM59, TRPC6,
TRPT1, TSPAN33, TSPO2, TTC5, TUBB, TUBB1, TUBB4B, TUBE1, TXNRD1, TYMS, UBAC1, UBE2C, UBE2I, UBE2S, UBR4, UCHL5, UNKL, UROS, USP1, USP13, UXT, VCAM1, VDAC3, VOPP1, VPS45,
VSIG8, WDR26, XIRP1, XPO7, XRCC6, YBX1, YBX3, ZFPM1, ZNF106, ZNF706, ZYX
